Gene set: Famprofazone
Species: Homo sapiens
Database: Enrichr library LINCS L1000 Chem Pert Consensus Sigs
Set type: genes differentially expressed after treatment with a drug or compound
Resource: https://maayanlab.cloud/sigcom-lincs/#/Download

Up-regulated or higher (244):
ABCA2, ACSM3, ACTN4, ADCY1, ADGRG6, AGR2, AGRN, AHR, ALDH3A2, ALOX5, ANGPT1, AOPEP, APOL1, ARG1, ASCL1, ATP5ME, ATP9A, ATXN10, AURKB, BAHCC1, BASP1, BCAM, BGN, BICC1, BID,
BRD4, C5AR1, C7, CAB39, CADM1, CAPN3, CASP7, CBX5, CCP110, CD46, CDH1, CEACAM8, CEBPB, CELSR1, CELSR2, CFB, CFTR, CHL1, CHST2, CKAP4, CLC, CLEC5A, CLEC7A, CLIC5, COBLL1,
COL11A1, COL14A1, COL3A1, CP, CRISP3, CST6, CTSA, CXCL1, CXCL2, CXCL3, CYP2E1, DAPK1, DDX3Y, DEFA4, DEFB1, DEPTOR, DHRS2, DLGAP4, DLK1, DNAJA3, DNAJB6, DNAJC12, DNMT1, DPYSL3, DSP,
DYNC1H1, E2F3, EEF1A2, EHF, EIF1AY, ENPP4, EPHX1, ERBB4, EREG, ETS2, EXT1, FABP1, FARP1, FAT2, FBXW12, FCGR3B, FCN1, FGFR3, FLNB, FPR1, FZD6, GABRE, GINS1, GLS, GNAS,
GOLGA8A, GSS, GUCY1A1, HBB, HERC2, HNRNPA3, HNRNPH3, HSPG2, IL1RAP, IPO13, ITGA2B, ITGA3, JAG1, JPT2, KAZN, KDM5D, KLK5, KLK6, KLK8, LAMA5, LCN2, LEPR, LGALS3BP, LGR4, LGR5,
LRRC1, LY6E, LYPD1, MAP7, MAPK8IP3, MARCKS, MAZ, MBNL1, MCF2L, MEF2C, MET, METRN, MGRN1, MN1, MTRR, MUC16, MYB, MYH9, MYLK, NACC2, NAV2, NBPF10, NOTCH1, NOTCH2, NOTCH2NLA,
NPAS2, NPIPA1, NSMF, NUAK1, NUP210, OLFM4, PANK2, PCP4, PDGFRA, PDZD8, PHGDH, PIEZO1, PIK3CA, PIK3R1, PLXNB2, PLXNC1, PNN, POLR2L, PPP1R3C, PRKCI, PRKCSH, PRKDC, PRSS8, PTGER2, PTGER4,
PTK2B, PTPRF, QPCT, RAD23B, RBCK1, RHOBTB3, RIPK4, RNF144A, RNF187, RPS4Y1, RRBP1, RRS1, RXRA, S100A12, S100P, SAMSN1, SCAMP4, SCUBE2, SEMA3C, SEMA5A, SHROOM2, SLC14A1, SLC26A2, SLC35A3, SLC35E2B,
SLC3A1, SLC7A1, SLC7A5, SLCO4A1, SMG7, SORT1, SPINT1, SPINT2, SPTAN1, SRD5A1, SREBF2, SRPK1, SRRM2, STXBP2, SVIL, TACSTD2, TDO2, TENT4A, TGFA, TGFB1, THBS1, THBS2, TLN1, TLR4, TMC6,
TNS3, TPD52L1, TRIO, TSPAN8, TUG1, TYRP1, UBP1, UBR4, UGT2B17, USP9Y, VANGL1, VCAM1, VPS13C, WDTC1, WFDC2, YTHDF1, ZDHHC11, ZNF217, ZNF544

Down-regulated or lower (245):
OGG1 SPRED2 ECI2 MT1H MYO5C APOD RAB20 TIMM22 HSD11B1 RGCC BAG3 CCDC92 SMAGP SERPINH1 AK4 DRC9 ACSL3 PAK1 DIO2 CDR2 CFLAR IMPA1 NEU1 CCL18 LMO4
ARMCX1 COL4A6 THBS4 PRDX2 GNA11 ISG20 GSTA4 RASSF2 PBX3 NKX3-1 EMP3 SLC16A1 ARMCX3 HOPX SAT1 PNP FKBP1B CLEC11A MT1HL1 SLC2A3 ALDH1A1 PPIH MAGED2 PLK1 COX16
SLC35D1 PPP1R1A PRKCQ ID3 PDPN BTG1 GABPB1 FABP5 WDR7 ZNF331 OXA1L ARHGAP25 PRDX1 AZGP1 NFKBIA CLU CRABP2 ABLIM1 PNO1 CLPB PCSK5 AKAP12 IFI44L CDC20 GAL
RCAN1 SNCA ETNK1 COG7 IFIT1 DBI RAB32 TGFBR3 FERMT2 MT1G EDN3 ABCG2 PGC HILPDA ALDH9A1 TRIM14 PTN SESN1 GSTM3 SNX7 LTB SLC5A6 DDX10 PTS TDP1
SLC1A3 MMP7 MED6 RGS2 GLA PIP CIDEC SNRK TM4SF4 DIPK1A CD99 GABRP CHGB PLAAT3 MAL RBP4 BMP4 ACAA2 PRPS1 FABP7 AKIRIN1 ALDH1A2 IFI27 CREB3L1 DYRK3
GPX1 PDLIM1 ARMCX2 SCGB2A1 KRT17 SFRP4 CD52 NUDT9 MT1F CTSE CRABP1 LRRN3 CRYBG1 NOSIP UTP11 TUBB2A TFPI GPX7 SCGB1D2 LPXN IKBKE JAM2 UGCG BDH2 ABHD4
ALDH7A1 IRF8 FKBP11 GLUL DHCR7 XPO7 CRK LIPG SSBP2 CSRP2 SMCO4 SORBS2 SLC39A14 CFD UVRAG SERPINB8 CXCL10 PLPP3 POSTN COBL DIXDC1 CCL2 PLIN3 HSPA8 GCH1
TIMP4 RBMS1 FHL1 CRELD2 DUSP5 CAVIN3 BIN1 CLDN5 MT1X PDE8B ANXA2 SPP1 RAB8B STK17A THYN1 NES MT1E SPARCL1 ARHGEF6 SCGB2A2 CXCR4 PUDP FDX1 ATP6V1D HMBOX1
TBC1D1 POP5 TSPAN6 AP1S2 CDC123 ADAMTS5 CNN1 MFAP5 CYB5A NR1H3 LPL RDX PODXL CHPT1 PTTG1 TPO GSDME EIF2S3 TMEM135 EIF4A3 PDGFRL EFEMP1 DKK1 PAMR1 SFN
ADAM12 FEZ1 PCOLCE2 ASRGL1 MT2A SAMD4A ICAM2 SLC35G2 FSD1 PTPRN2 MSX1 SASH1 ANXA5 MUC5AC NTS ADGRE5 MKNK2 TNFAIP8 AKR1B10 MED17
